# Genes Changed In Inferior Olive Of 12 Week Old Atxn1[154Q/2Q] Vs WT GSE122099

Organism: Mus musculus
Source: Enrichr library HDSigDB Mouse 2021
Set type: gene signatures collected for Huntington's disease research
Resource: https://www.hdinhd.org/

Genes (501):
Abca1 Abhd17a Abhd3 Ablim2 Acsl3 Acy3 Adamts2 Adcy2 Adgrg1 Adgrg2 Adgrl2 Adra1d Aff4 Agt Ajap1 Ak4 Akap12 Aldh1l2 Aldoc Ano2 Anxa5 Apoe Aqp4 Arc Arhgef26
Arhgef4 Armcx1 Arsg Aspa Asrgl1 Atp13a4 Atp1a2 Atp1b1 Atp1b2 Atp1b3 Atxn1 B2m B3gat1 Baalc Bbx Bcas1 Bfsp2 Bhlhe40 Bhlhe41 Bst2 Btbd17 C1ql1 C1ql3 C1qtnf4 Cables1
Cabp1 Cabp7 Cacna1g Cadm4 Calb1 Calb2 Calm1 Caln1 Camk2a Camk2n1 Camkv Cartpt Cbln1 Ccdc187 Cck Ccp110 Cd200 Cd81 Cdh22 Cdhr4 Cdk2ap1rt Chdh Ckb Cldn11 Clmn
Clstn2 Cmtm5 Cnih3 Cnp Cntnap1 Coch Col11a2 Cox7a1 Cplx2 Cpne4 Cpne6 Cpne9 Crh Crtac1 Cryba2 Csrp1 Cst3 Ctss Cxcl14 Cxxc5 Cyp46a1 Dbh Dbi Dbp Dbx2
Ddn Ddx60 Desi1 Dgkk Dio2 Dkk3 Dlg4 Dlgap3 Dmp1 Doc2a Dock9 Drc12 Dusp1 Dusp3 Ednrb Efhd1 Efhd2 Eif2ak2 Elovl2 Enho Entpd2 Epop Eps8 Eps8l1 Erap1
Erbb3 Etnppl Etv1 Etv4 Ewsr1 F3 Fa2h Fabp5 Fads1 Fads2 Fam181b Fam53b Farp1 Fbxo2 Fbxw7 Fdps Fgfr3 Fgfrl1 Fjx1 Fkbp1a Frmd8 Fus Fzd1 Gal Gal3st1
Gas7 Gbp11 Gbp2b Gbp7 Gfap Gins2 Gja1 Gjb6 Gjd2 Gls Gltp Glul Gna12 Gnas Gpam Gpr139 Gpr153 Gpr179 Gpr26 Gpr37l1 Gpr88 Gprasp1 Gprasp2 Gprc5b Gria1
Grm4 Gsg1l Gtf2a1 Hdx Herc6 Hey1 Hhip Hivep2 Hmgcs1 Homer3 Hoxd1 Hpcal1 Hr Hrh3 Hsd11b1 Hsp90aa1 Htr1a Htr1b Htra1 Id2 Id3 Id4 Idi1-ps1 Ier5l Ifi44
Ifih1 Ifit1bl1 Ifit2 Ifit3 Ifitm2 Igfbp5 Igsf1 Igsf21 Il1rap Il33 Inka2 Insig1 Ints6l Irf7 Irf9 Isg15 Itgav Itgb4 Itih3 Itpkb Itpr2 Jam2 Josd2 Jun Kazn
Kcnab1 Kcnc1 Kcnc3 Kcng1 Kcng4 Kcnh2 Kcnh3 Kcnip2 Kcnip4 Kcnj10 Kcnk13 Kcnk9 Kcnn2 Kcnq4 Kctd5 Kirrel3 Kit Klk6 Lamp5 Lcat Lfng Lgals9 Lgi2 Lgi4 Lix1
Lrig1 Lrrc49 Lxn Ly6e Lypd1 Lypd6 Lzts1 Maf Mafa Mafb Magt1 Mal Mdfi Med13 Megf11 Metrn Mgat5b Mid1ip1 Mlc1 Mlf2 Mmd2 Mmp15 Mpv17l2 Msmo1 Mtss2
Mx2 Myh7 Myo5b Myoc Myorg Ncoa2 Ncs1 Ndrg2 Necab2 Necab3 Nefl Nefm Nell1 Neurl1b Nfat5 Ngef Ngfr Nhsl1 Nkain1 Nkx6-2 Nnat Nppc Nptx1 Nptx2 Nr2f6
Nrcam Nrgn Nrn1 Nsg1 Ntrk2 Ntsr2 Nxph4 Oas2 Olfm1 Olig1 Opalin Otud7b Oxsr1 Padi2 Pafah1b3 Paqr6 Paqr7 Paqr8 Parp12 Parp14 Pcdh15 Pcdh17 Pcdhac1 Pcp4 Pde1a
Pdlim2 Pdzd2 Peg3 Penk Per3 Pex5l Pgs1 Phka1 Phkg1 Phox2b Phyhipl Pitpnc1 Pla2g7 Plcxd2 Plekho2 Pllp Plp1 Plpp3 Pls1 Pmm1 Polr2a Pou4f1 Prdx6 Prkcd Prnp
Prob1 Prok1 Prr18 Prss35 Psat1 Psd2 Ptch1 Pter Ptk2b Ptms Ptprj Pvalb Rab31 Rasd1 Rbfox1 Rbfox3 Rbm28 Rcn2 Rcor2 Resp18 Rgcc Rhob Rhog Rida Rimkla
Rims4 Rnd2 Rnf213 Rph3a Rsad2 Rtp4 Rundc3a S1pr1 Scn1b Scn2a Scn2b Scn3a Scn4b Scrt1 Scrt2 Sdc4 Sema7a Septin2 Setd7 Sfxn5 Sgtb Sh3pxd2b Shisal1 Slain1 Slc12a6
Slc14a1 Slc18a2 Slc1a2 Slc24a3 Slc24a4 Slc25a18 Slc39a12 Slc3a2 Slc4a4 Slc6a1 Slc6a11 Slc6a2 Slc6a4 Slc6a5 Slc6a9 Slc7a10 Slc7a11 Smoc2 Smox Smpd3 Smyd1 Snap25 Sorcs2 Sort1 Sp100
Sparc Sparcl1 Sphkap Spp1 Sptbn1 Sqle Ssbp3 Sst St3gal1 St3gal4 St8sia3 Stac Stat1 Stat2 Stip1 Stk39 Stmn1 Stoml3 Stum Sv2b Syt3 Syt7 Tcerg1 Tef Tenm3
Tesc Tet2 Tgfb3 Th Them4 Them6 Thsd7a Tlcd1 Tle5 Tmc3 Tmeff1 Tmem132d Tmem229a Tmem255a Tmem47 Tmod1 Tmprss5 Tpbgl Tph2 Tprkb Traf3 Trak2 Trh Tril Trim25
Trim56 Trim8 Trmt2b Tspan2 Tst Ttyh1 Ttyh3 Tyro3 Uba52 Unc13a Usp18 Usp29 Usp53 Vstm2b Vstm2l Vstm4 Vwa1 Whrn Wnt7a Xaf1 Xdh Ypel5 Zbtb40 Zkscan2 Zmiz2
Zmynd8

Study: GSE122099
